# GSE115542_5_v_4_digoxin_human

Organism: Homo sapiens
Source: Harmonizome dataset RummaGEO Drug Perturbation Signatures
Set type: drug perturbation
Association: gene-drug perturbation associations by differential expression of gene following drug perturbation
Measurement: gene expression by RNA-seq

icb 1078mb 18342 control s8 brain group 4 disease state medulloblastoma vs icb 1078mb 22234 digoxin bio s12 brain treat group 4 disease state medulloblastoma (RummaGEO, )

Increased expression (1564):
CNOT7, BNIP2, RBM15, USP47, PCMT1, PSMD3, KDM2A, PTBP1, NPIPB13, ATXN10, C1orf52, ERCC4, QKI, HSPA4, AMH, NAA16, HACD1, B4GAT1, CDKN1C, MOB4, CCNB1, ASXL2, PPP4R2, COX7B, RCOR3,
TAC3, MYO9A, KRABD5, UAP1L1, FRRS1, MTMR14, PCGF6, AKAP14, TMA7, ADM5, PMAIP1, MAD2L1, PPP2R2C, SIRT1, CEP55, COPZ1, FNBP4, PAFAH1B1, ZBTB2, PUM1, OSTM1, PDRG1, MRPL18, RBM33, RRAGC,
BLTP3B, ATP5F1E, TEFM, NPR2, CUL3, ABCF3, RPLP1, FBXL20, EP300, ZNF850, RPL26L1, RAB14, LZTS3, BPNT2, PIGY, RNF111, TAGLN2, TRPC1, OGT, DEDD2, DUSP16, YIPF4, PAPOLA, ADAMTS20, DUSP3,
STK17B, EFCAB14, RAB22A, PDE12, SBDS, COMMD3-BMI1, HIF1A, CCDC186, PER2, PCNP, SF3B6, PROZ, MORC3, NDC80, NDUFS7, CFAP20, PURB, VDAC2, YY1AP1, CHD9, DCAF12, MFSD8, ANLN, SMARCA5, DPP8,
REEP5, CPSF7, JAG2, NTMT1, NSUN6, CMC2, RRAGD, KCNB1, CCDC47, MDH2, POLE3, FUT5, BRAF, TAF4, SOCS2, C2orf66, COX7A2, CGGBP1, ZMPSTE24, DPF3, KCND1, IWS1, CDC42, HACD3, ATP5F1B,
KLHL21, VAPA, PDIK1L, HSPA1A, RBM22, RFX1, SLAMF6, CCDC117, DSCAM, PNPLA8, DYRK1A, TBC1D22B, TIMM44, FTL, ERP29, RNF5, SOX30, HBS1L, TMEM59, NR1D1, KIF20B, CSNK1D, CENPA, TRAPPC8, NMT1,
KIAA2013, NUF2, ZBTB44, SYDE2, GRIP2, KDELR2, ZMAT3, NDUFA5, DIAPH3, ZNF654, DYNLL1, UBL5, PIWIL4, TNFRSF25, TAF4B, CRYAB, NKX6-2, GNS, RNF19B, CTRB1, RSBN1L, NUFIP2, TAF3, MGAM2, JUND,
HYCC2, SMCHD1, KDM6A, TSC22D2, PIEZO1, NDUFAB1, ZCCHC10, LMBRD2, ARRDC4, NUP88, KMT2B, F12, LOC112694756, ISCU, IARS1, MKNK1, LCORL, FRYL, HAMP, PTPN1, RNF145, SPPL3, UBQLN1, CDC25A, NEURL1B,
HJURP, UBAP1, C6orf52, CXADR, LTAP1, ITM2B, BAK1, BAG3, AKAP8L, CPSF2, NEU3, HSBP1, ADGRL1, COX11, CMTM4, NUP98, RUNDC1, BLOC1S2, TMEM259, REEP3, PRKAR2A, POLG2, E2F8, SMAD4, TMEM50A,
ATG16L1, CSTB, EAF1, AUP1, PPP6R3, GTSE1, SPMIP10, RAB1A, MRPS6, MRPL42, SRSF10, SUPT5H, RPL27, QRICH1, PRKD2, AEBP1, ZFX, PPP2R2A, XPO4, SARAF, PBXIP1, GNA11, TBCA, DIDO1, IQCE,
MRPL1, SUPT7L, SNRPC, TTC1, PIAS4, ZNF44, RAB1B, RMND5A, CLPTM1, GDNF, VHLL, KLHL15, SPNS2, PAIP2, C5orf15, KHDC4, GGPS1, OLFM2, ATG2B, EIF2AK3, NPTN, TTC17, GSK3A, TMEM170A, ZCCHC8,
NKIRAS1, RNF152, SERHL2, H2AX, AURKA, TTLL6, NDFIP1, CBX4, PRDX4, BCL11B, DHRS7B, SLC33A1, CYCS, RNASE1, HINFP, FLCN, PPEF2, MAP3K12, LYPD3, XIAP, RNF13, ATP1B3, INO80D, FGF23, KDM7A,
SLC7A6OS, PHF1, GAN, PTEN, CHPT1, TENT4A, LHX3, SPA17, HSP90B1, MRPS35, ERVK3-1, ZNF34, ATP6V0E1, TMEM132E, PPTC7, PPP2R5E, PREPL, SON, FAM193A, MAFF, BZW1, PPP1R37, RALB, ZNF100, IGFBP4,
KNL1, RHEB, DDX39A, PRPF38B, NDUFS3, SKP1, PTP4A1, G2E3, GOLPH3, TMED10, AMMECR1L, DYRK2, INTS2, KMT2C, IMMP1L, ATP11B, KIF5B, TBC1D15, SREK1IP1, PPP4R3A, ATP5MC3, NXF1, CALM1, SIK3, CLIC4,
NKTR, PPM1D, REL, ATPAF1, SELENOF, MKI67, PDPK1, DBF4, MNT, GTF2A2, USP15, DNAJB1, INIP, NUDT17, GAS2L3, USPL1, AKT1S1, INAFM2, ZCCHC3, TXNDC12, NCKAP1, EMP2, KPNA4, MRPS5, ARPC5L,
SCML2, COPS2, ZNF335, MORF4L1, FOXK1, CLOCK, FTH1, PSPC1, SSR1, TUBA3E, DAND5, ZBTB35, MBOAT2, SPTSSA, KLF13, COX4I1, PMEPA1, ADI1, FBXO22, EOGT, PURA, ARF4, CLTC, DHH, RAB3GAP1,
TOGARAM1, RHOB, DNAJC24, NF1, EIF4E, HELZ, TLK2, WDR62, CAB39, ZIM3, VBP1, ZNF644, ZNF569, SURF4, GPATCH8, RASL10B, CDKN1B, HPX, ZNF410, SPIRE2, MIB2, RNF103, ING5, ZNF420, ARL6IP5,
HSPA1B, AGFG1, BAZ2A, EXT2, TNPO1, ABCE1, CACYBP, IRS2, GET4, CLTA, CALR, SZRD1, SDCBP2, GSG1L, UBL3, MOSPD2, TMEM248, RHOA, SFTPA2, UQCR10, HAUS3, SLC39A9, PPIB, KDELR1, GLS2,
RNF149, TMED2, SNRPD2, TNRC6A, RAB6B, PRCP, RHOQ, NEUROD2, HSPA4L, NFAT5, FUNDC2, CWC15, TNRC18, RPS5, MEF2D, COXFA4, MAP3K3, AK6, TFAP2C, TGFB1, RUMY4, TRIM75, ARL17B, COX16, DMPK,
TAPT1, ZNF143, NCOA1, DNAH2, DNAL1, RPS7, NINJ1, GARS1, LGALS3, HSF5, YWHAE, PRKAB1, ATL2, CLCA2, KIF22, MYCBP2, POLR2L, MARCHF7, ZNF547, BRD4, TAF1, JOSD1, TMEM131, RUNDC3B, RALA,
MAPRE2, UBR1, ZNF529, MTRF1L, SLC36A4, EIF2S1, VPS11, MDM2, SOCS5, RAB10, OSTC, PKP4, GDI1, JUN, CRY2, XKR6, BTN3A3, LYRM4, TSPAN7, FAF2, OGA, NIPBL, CUX1, COX6A1, SLC22A8,
TP53INP1, PNPLA1, AFG2B, ELOVL4, MASTL, SSBP2, ZNF776, MORF4L2, HNRNPH1, SUN2, PSMC6, UBXN6, LRP3, CLU, DENND4A, CEP44, AGO2, UBE2S, UBR5, BBC3, USP24, DYRK4, SKA1, PPP1R15B, MBD4,
TJP1, APLP2, RPRD1B, TPT1, FBXL3, SLC35F5, MEGF10, MYSM1, EIF5, MAN2A2, YAF2, DGCR2, SERINC1, STIP1, RAB21, AOC2, CANX, CLK4, UTP18, CDC27, PPP3CB, THUMPD1, TOMM6, PRNP, ADAP1,
TTBK2, RAB5IF, SNX6, GLO1, RPS9, DNAJA1, SYMPK, SERPINF2, SCN8A, RBM4, FBXO5, LSM12, RBM39, ONECUT2, POM121C, DNAJA4, CAPZA2, BCOR, TTC7B, TRIM28, SF3B1, UHMK1, CERS6, PNMA1, IKBIP,
SETD7, GARIN1A, NCOR2, OR4K13, SLC22A5, TMED7-TICAM2, GIGYF2, FAM168B, TLX1, PHF10, RNASE3, SPINT2, PCF11, SAP18, ALKBH3, ATG4D, SGO2, LAG3, JMJD6, SSNA1, LARP1B, YKT6, FOXD4, TFB2M, USP34,
MZT1, KIF18B, COPS9, UCN2, DRAM2, H1-0, UBE3A, SLC25A17, TSC22D1, MTSS2, NDUFAF2, RPL35A, UBALD2, HRK, UBP1, ATP5MK, ATP5MJ, NUP50, MRPL51, PPP2CA, AKAP8, CD47, TMEM38B, TTC33, UBE2V2,
SDF2, TSC1, MEX3D, PCNX1, GKAP1, TMBIM6, LMAN2, PRKCA, HNRNPK, SRSF2, RTN3, DCTN6, DAD1, ZNF134, CENPU, DNAJC8, KRT10, NPIPB3, RPLP2, PSMB1, NID1, UBE2W, RRAS2, RANGAP1, HSPA5,
COLEC11, DNAJB6, RORA, ABCA1, NDUFA2, ATP1A4, CALM2, CDKN2D, SNRPB, XYLT1, WIPF2, DDX6, KCMF1, TNFRSF10B, BPTF, IQGAP1, NPC1L1, AKIRIN1, NIPA1, MFSD2A, ATP6V0B, RB1, ZFTRAF1, SNRPG, PGAM5,
TLE5, LSM1, MTO1, TMEM87A, WDR82, NCALD, MAP2K1, ARK2N, DEPTOR, OR1D2, CFAP53, SCO1, ACVR2A, ARHGAP39, CCNK, TRIAP1, DOLPP1, ATE1, TET3, ZNF507, ECHS1, BHLHE41, RIOK3, EIF5AL1, HNRNPH3,
ZNF467, ZNF404, SOS1, PNO1, GABARAP, PICALM, NEK4, KMT2D, HLF, PLA2G4C, SREK1, UBB, CREBRF, C12orf57, SKI, CXCR1, ARID4A, GPR75-ASB3, SRPRB, DLGAP5, SAMTOR, SLC17A5, HBP1, HOMER2, BOD1,
IP6K1, RXRA, ZFY, EDN2, TAF6, MED27, OCIAD1, ZNF440, HBEGF, RBM25, GOLM2, FOXD1, RPS12, WWC3, EXOC5, MOK, FAM8A1, ELP4, KLF9, STOX2, LIFR, GJD3, H2BC5, SIVA1, PRPF39,
RPS15, ADAM15, SACK1D, SNX2, NDUFA12, RRP1B, UBR3, SEC62, MRPL40, PCNT, MEF2A, SCFD1, HNRNPC, ATP13A3, IRF2BPL, IL3RA, JMY, ODF2, CBL, PYURF, LYPD1, QSOX2, TCP1, SCAMP3, PIP5K1A,
NCK1, IER3IP1, BLOC1S6, HSPB1, SBNO1, ATXN2, EGFL7, TRIR, MED13L, SLC25A21, FNTA, TCP11L2, TTLL11, ECT2, DUSP12, SHOC2, MEX3C, ENTHD1, WDFY3, RNF10, ALDOC, H2BC12, PDZK1IP1, SLC3A2, PCSK5,
PANK2, CD164, FBRS, CKS2, RPL41, ZNF721, NME2, HSPA13, HSPD1, CCT4, TRIT1, TM9SF3, HEPACAM, LEMD3, MTX3, MATCAP2, LYAR, CTDSPL2, HAUS2, RSL1D1, DUSP8, PDIA6, SMG1, DGKD, GATAD2B,
MYL12A, YWHAB, LRIF1, CENPL, PFDN1, CEP20, PPP1R12A, BTG1, PILRA, TPX2, SLC25A42, YTHDF1, SPAG5, GPD1L, ZCCHC14, ADGRB2, POGZ, SEC24A, KRR1, POLR2A, LIN52, UPP2, PTTG1, COPRS, S100A9,
ZMYM2, ATP6V0C, STRN3, AEN, PDHX, RPS19BP1, HRH4, AFF4, PSMD5, RICTOR, ZAP70, USP7, OSBPL6, RANBP2, INSR, MAPK1, IFNGR1, PROB1, NAALAD2, AMFR, INTS15, CD81, ATRX, VMP1, BRD2,
YWHAH, UBE2D3, USP32, LMAN1, ATP6V1B2, RAB7A, TNKS2, TOMM70, PPM1A, KPNA2, CYGB, TXNDC16, PMF1-BGLAP, EFCAB3, POFUT2, NDUFB11, MRPL48, THAP2, HDAC5, IKZF5, EMC9, TASL, RAD23B, TNNC2, BTBD7,
CSP2, STXBP5, SRRT, PLK4, RNGTT, WBP4, VCPKMT, SKIL, ZNF614, PDSS2, BAD, TRIP11, EMC8, DDX5, LSM14A, SKA2, RPN1, EPC1, FAM209A, HEXB, TAF5, KIF11, FAU, GTPBP1, YARS1,
RABGEF1, PUM2, TMEM165, REV1, NR3C2, ZFP36L2, RAB6A, MXRA7, SUPT4H1, FOXJ3, INO80, LAMTOR3, ADCY9, TRAPPC4, NHLRC2, SACK1C, RC3H1, GPN2, BUD31, ETF1, CDV3, NGRN, MRPL33, EPC2, COX17,
RPSA2, NPIPB11, MAP1LC3A, MN1, HSP90AA1, PSMB3, CKAP2, NOG, ANXA2, CNNM2, TNRC6C, CDK13, KANSL1, KIF14, ATP6AP1, ARFGEF2, POLDIP3, KIF23, HMGB2, COA6, GFRA3, CCNH, BIRC6, BSG, CDC37L1,
UQCC1, SMU1, JPH3, PAXBP1, UBN2, ZNF714, PAPOLG, RBX1, BNIP3L, TMEM245, RPS29, EIF2AK2, PHLPP1, HSPE1, RAP1B, TACC1, CALM3, KLF10, ATF5, WDR43, CHIC2, HMGB1, SRP68, ACSL3, KBTBD2,
MIER3, YTHDF3, LBR, SLMAP, TOP1, SHC2, CDC20, TPST2, SYNJ1, HCFC2, C10orf88, PPP1CB, SLC5A1, NDUFB6, DMTF1, CHMP5, IST1, METTL16, RPS6KA5, ATAD5, RPS6KA3, SYP, DDA1, GABBR2, CDC50A,
RBBP6, USP48, CDR2, SNX15, SHISAL1, SLC7A9, WAC, MVP, DTWD1, BRPF3, SLF2, RPP14, ARIH1, CHRNA10, SREBF2, ASCC3, RBM18, HERPUD1, SAR1B, ZCCHC2, LARS2, ACER3, ARHGAP23, YPEL5, KIF26A,
PHIP, MTPN, FAM209B, IRF2BP2, HADHA, SACM1L, MMP24, NRF1, RPSA, PHF8, VHL, MCFD2, SETD1A, F5, GUCA1B, RASSF1, CTDSP2, ERH, KLHL24, GFER, ZNF24, BCL2L14, RSL24D1, MLLT1, RBM26,
MLF2, SLC71A2, RNF138, NUSAP1, C11orf58, C5orf24, PHC3, ZNF461, ITM2C, ITPRID2, TAB2, DAZAP2, PPP3R1, SNX3, UBA52, UBE2A, PIK3CA, DRAM1, NEMP1, NUP153, MAP3K4, LTV1, UVRAG, PLIN1, SLC71A1,
KAT6A, FBXO33, MEIOC, TFG, RPS16, PRC1, GTF2H1, ELL, NUS1, PPP2R5C, ATP1B2, CERS1, MSL2, SEC11C, PAF1, CWC22, GGNBP2, WDR20, CTNNB1, RIC8B, MED13, LAMC1, VPS26C, WDR19, SCAF4,
BDP1, RBMX, PLPP1, UBR4, MSL1, LRRN4, PLPBP, AHSA1, ZNF592, KMT5A, ARHGAP5, WDR33, SUN1, HSPH1, CHKA, TOB1, SH3GLB1, GABPB1, AGO3, SH2D3C, G3BP1, ZNF503, LRP11, HINT1, DHX9,
RC3H2, IQCF1, CEP43, UBE2D2, TRMU, GRK2, U2AF2, MAL2, PAK4, YY1, TRAPPC10, BOD1L1, TXNIP, CCNA2, DCAF4L1, KIF20A, POMP, NUP58, SLC6A6, ELOB, NHERF2, IFFO2, ERP44, SUCLA2, VGF,
GPX1, ZNF431, TMEM126A, SF1, CEP135, ATG12, CRKL, HTR2B, CHD1, FLRT1, SLC6A4, TM2D1, CRLF2, AP1G1, TFRC, TRAM1, SETD2, CX3CL1, CRY1, SGCE, EXOSC9, PLK1, NPTX1, INTU, SELENOT,
SQSTM1, JAM3, HSPA6, CTSK, NUP160, TIMP2, TAF7, FAM13B, NR4A1, PKN2, KHSRP, WDR45B, TSPYL1, MAZ, GLRX5, TAOK1, KMT2A, CD320, ZNF274, SP3, TXNL4B, MAP7D1, GET3, CRK, CCNI,
SNTB2, NDE1, MDM4, CNIH1, SNX25, YTHDC1, CRTC2, SPTY2D1, ARL2BP, CERT1, DGUOK, AHCTF1, MYL6, ELOC, TOR1AIP1, FAIM, UBE2L3, ZNF207, UBE2R2, CDK2AP2, H2AC6, OAZ1, BCAP31, POLR2C, PIGS,
FEM1C, SF3A1, AJM1, MCAM, KIF1C, SFPQ, GPR25, CCNT2, GNB2, TXNL1, CPXM2, ZBTB11, FEZ2, CDKN2AIP, INAVA, KLF6, ARPP19, TPRG1L, GADD45A, B2M, RNF114, MEMO1, BRWD1, GPAT3, BIRC5,
NSD3, EIF4H, RACGAP1, LSM7, DEK, SLC25A44, ZNF577, WEE1, ECSIT, MAP3K2, PPIL1, NKX3-1, SELENOO, CSMD2, TEF, ZBTB7A, VEZF1, AKIRIN2, ARL6IP1, MYCN, CFL2, SLC30A1, LMOD3, PIK3C2A, MRNIP,
PARPBP, LTA, ST6GALNAC6, PRKAB2, B3GLCT, GPR137C, PIBF1, SCAMP4, GNAQ, KDM5C, LRSAM1, ZFR, RSRC2, PPP1R2, GABARAPL2, MMGT1, XRN1, ATP5IF1, XPO1, EMC7, SMNDC1, DEPDC1, INTS6, LTN1, RPL35,
PPP2R5D, SMAD5, FOXK2, CD63, SRFBP1, RRM2B, MINDY2, DNAJB4, RDH11, PPP3CA, LASP1, MROH6, DR1, ZNF121, ZNF148, MPC1, TRMT112, LSM3, LAMB4, SLC25A4, ARCN1, LAPTM4A, SLC38A2, NEK2, BRD1,
ZNF770, DCTN3, LRIG2, ADGRV1, KDSR, MAP2K3, DCAF10, TBCEL, PBK, CCM2, PEG3, CYLD, DTYMK, POLR2K, PRELID1, HACD2, UBE2B, FEM1B, RPS13, ASPM, PPP1CC, ATP6V1C1, FBXO11, PCM1, BTBD1,
SESN2, RHPN2, MRPL54, GSPT1, SLC48A1, RB1CC1, NR1D2, CDK1, TARDBP, DDX17, GOLT1A, SOX21, PSMD10, FKBP4, SPTLC1, P4HB, PEA15, FOXO6, ITGA7, UBE2C, PTPRH, DYNC1LI2, RPL18, ZNF101, TOMM20,
CHORDC1, SERINC5, SCAI, PEX5L, CKS1B, SRP14, CDPF1, DCP1A, PGAM4, PPP2CB, PEAK1, TIAL1, ZDHHC20, BSCL2, ZFAND2A, TACC3, NAA25, ZNF280A, TMEM178B, CBFA2T3, DNM2, GFM1, CPEB1, ARL8B, SERINC3,
ZNF211, NPTX2, POLH, SPON2, RSF1, CNBP, KIDINS220, SDF4, PRR11, RPL38, PPP4R3B, RCHY1, PIWIL2, TAF9, IPMK, PPM1K, CEP350, RPL9, PTCD3, MAP1LC3B, RPS27A, TMEM167B, CNOT1, FNIP1, STK11,
CREB5, H1-10, NCAPD2, SOCS4, ARF1, CDCA2, UHRF2, H2AZ1, GATC, PER1, C1orf198, EIF1B, FGF13, STK40, PLD6, ST7L, MXD1, SMC4, KLHL11, TLX3, TMT1A, HECA, RPS19, CEBPG, ROCK2,
EIF2B5, RBM27, CENPE, TOLLIP, MARK2, DAAM1, CDCA8, ZNF322, BUB1B, SERPINE3, KMT2E, H2AJ, DOHH, CPLX3, PAN3, DTNA, EIF1, CWC25, ATP2A2, CD59, ANAPC1, SMG8, ASH1L, HECTD4, SUMO2,
TMEM184B, TIAM2, RPS6KB1, ZNF804A, LMO4, RNF4, YRDC, APPBP2, TMEM183A, RMDN3, C22orf31, GGCX, MRPL49, MAFG, PHPT1, YOD1, ABAT, PNISR, CREBBP, MRFAP1, GPM6A, ASB6, CABP7, RBM42, MDH1,
FBXL5, TERF2IP, NUDT16L1, WASF2, EMC1, MYT1, GLRX3, PRP4K, MYL12B, BAZ1B, USP8, UBE2N, SWAP70, RNF11

Decreased expression (804):
GTPBP4, MYADML2, ATP9A, PKM, HEMK2, KDM4B, PRRC2B, AKT1, ALDH7A1, PROX1, CYFIP2, DDAH2, MARCHF6, PTPRZ1, COCH, CNTNAP5, ZNF33A, FBN3, CERK, HEATR1, CTTNBP2NL, VPS13C, SLC44A2, TUBA1A, CHGA,
DDX11, SARS2, ADCYAP1R1, CCDC88C, KCND3, PHC2, ARHGEF25, LRBA, AHCY, RPL36A, IFI44, ZNF219, NOP53, ARF3, SYNE2, SRI, MARCHF1, ARHGEF7, CHD4, ARNT2, EEF1B2, PSD3, METAP1, TBC1D5, HMGCS1,
NHLH1, OR4N4C, NATD1, PACS2, ADCY1, LIMCH1, SHD, RREB1, MBNL2, WASF3, FLNA, CPSF1, L1CAM, COMMD3, DENND11, SPOCK1, CEP170, UCP2, LIMD2, SLC8A1, TOP2B, EEF2, GFPT2, ZMIZ1, SLC39A10,
SLC35E2B, DCC, SMARCA4, PRKX, FOCAD, CHD7, VASH2, APPL2, ZDHHC9, KIAA0319L, WDR18, FMNL2, CDK6, ST6GAL1, GRAMD1A, SPTAN1, ZNF608, TTYH3, LMNB1, RUSF1, BRF1, TM6SF2, GLUL, ZNF687, PCBP4,
NEUROG1, VARS1, TCF7L2, TBC1D1, PELI1, PRDM2, POLE, ACTC1, CYFIP1, ADARB2, HECTD3, TMEM8B, RBFOX2, CPXM1, NR1H2, EEF2K, FKTN, CNTNAP2, IGSF3, RCC2, TRAPPC9, RSAD1, MAP4K4, GNG2, PCDHB16,
STK39, VIPAS39, KALRN, ATP2B4, RBM34, LRIG1, IPO9, CDHR1, PRMT2, RBM12, ESRRG, TUB, CYB5D2, BMERB1, PIGQ, SZT2, CASTOR2, SUMF2, EIF2AK1, SNUPN, HDDC2, CADM3, ARAP1, TMED4, DENND4B,
NOP9, SUPT16H, RBBP9, ST18, ANKRD13A, PRKDC, SMARCB1, FAM107B, B3GALNT2, DDAH1, HP1BP3, SLITRK1, SLC25A6, PSIP1, NETO2, BHLHE22, LOC102724560, FOXN3, ST8SIA2, DGKB, ANKS1B, CENPB, IGSF9B, METAP2, SMIM44,
KNSTRN, ZFP69B, ILF3, RPS6KL1, RTL6, HSPA12A, NOL6, PHLDB1, B3GALT6, SLC35F3, MUS81, MPRIP, JRK, ARHGDIA, CDH18, VEZT, MTR, HNRNPR, OTX2, MRPL13, PKN3, REC8, RPL3, CREB3L4, PSMC5,
CYB5R3, EPHA8, POLA2, DNAAF3, TAS2R31, ULK3, EZR, RPL6, NXN, TNFRSF14, CCAR2, TSPOAP1, ARL6IP4, SUGCT, CTPS1, IGFBPL1, PHF14, KLHDC8A, DOK4, ARSG, ZNF536, C11orf71, ANK2, PARP1, RGMB,
FBXL19, MAMDC2, CAPN1, PDAP1, MAPK7, EFS, ATP2B1, POLD1, SCARB2, C6orf62, CTBP1, USP5, SH2D6, PTK7, R3HDM2, POMK, PGAP1, PGLS, ROGDI, SPON1, RHOBTB3, RELL1, RTL8A, PAG1, QARS1,
MAGI1, TBC1D30, NOL4, PGM2, ZKSCAN1, CAMK4, TCF25, REXO5, ERBB4, DYNC2I2, FDPS, CLPTM1L, ELAVL3, NPRL3, KCNA5, CELF3, DCHS1, ADAMTS4, SCG2, VAT1L, CEP131, MAGED2, PABPC1, ESYT1, NUDT15,
SHMT2, SF3B2, RPL11, FAM111B, SAMD14, SEPTIN3, FYN, NNT, PRR36, CLNS1A, STK25, CAPRIN1, INSM2, IDH2, SLC25A29, MTCL2, CD24, AKR1A1, SACS, TBC1D16, HNRNPD, EBF1, MGAT5, ENO1, TRAK2,
PTPN21, KATNB1, LTA4H, MAP6, MNS1, ANP32A, AFG3L2, ARHGEF19, P3H3, LZTR1, ACTR1B, AIF1L, EHMT1, NEIL2, AP3B2, TK1, TSHR, POLDIP2, RPL7, ZFPM2, QTMAN, NKAIN1, ACTG1, TRPM3, CSNK1E,
KCTD15, ADGRB3, ZNF611, SART1, PPIL2, GINS2, UBC, NDUFV1, BLTP2, TELO2, HLTF, DYNLL2, ZNF25, PHF6, NEUROD4, LGALS3BP, PHB2, MDH1B, CIRBP, ADAR, ASXL3, TSR3, CNTLN, FBLN1, TMOD2,
ORMDL3, TBCD, ROBO3, HSF4, MAP2K6, EPRS1, RNF187, MCC, LRIG3, PHLDA1, MICAL1, TRPC4AP, PAICS, RALGAPA2, VASH1, ZNF462, GRIPAP1, TBR1, INSM1, POTEF, DCLK1, ARK2C, BABAM1, TADA3, C14orf132,
FGFR1, GRIN3A, ACLY, AMPH, AARS1, PI4KA, AP2A1, SLC49A3, HSPB7, CMPK1, SERBP1, SALL2, THAP7, ZIC4, AFAP1, FRMPD2, SLC1A5, ADAM22, TCEAL8, FBL, AMOTL1, BCAT1, S100A2, PCDHGB7, CAMKK2,
TMEM132D, DTL, RPL15, TSPYL5, RPL23, TMEM179, IRF2BP1, TXNRD1, CBR3, CCDC92, TBC1D14, FREM2, EPHB1, PTPRS, BZW2, ZNF629, KHDRBS1, GPR137B, IVNS1ABP, HIP1R, PCCB, ZBTB18, XPO5, LRRC41, ZNF510,
TERF1, NAV1, CADM1, PFKL, RACK1, NACAD, CRMP1, ATN1, HIRIP3, GPS1, ZNF135, FUT9, DST, PTGES2, ACTR1A, FKBP5, CEP250, CBLN2, SLC19A1, MAML2, ISM1, VPS16, MACROH2A2, RTN1, TRMT2A,
PRSS12, VDAC3, FOXE3, TUBB3, KDM1A, C6orf58, MTMR4, TLCD3B, CBX1, PAFAH1B3, NES, SNCAIP, LDLR, JUP, DCLK2, RPUSD1, MAB21L1, FASN, EEF1G, CNDP2, NKAIN3, PNPO, PET100, UCHL1, SVEP1,
ARHGEF40, SYCP2, DKC1, AREL1, PCDH17, LYPLA2, STRADA, NDC1, DYNC1H1, CELF2, COPG1, COPG2, RIC8A, ARFGAP2, DHFR, ANO6, FLOT1, GRIA2, B4GALNT1, ANKRD13B, EEF1A1, TMEM132A, DNM1, SCRN2, CAMKV,
LHX1, ASIC1, SND1, TSPAN9, NDNF, NELFE, DDB1, PRDX1, DPYSL2, TRIM9, DCAKD, SMOC1, MYO10, CHML, ZNF385D, DPYSL4, CSDE1, ADAMTS18, EIF3K, TPM4, EXPH5, LARS1, COXFA4L2, NONO, EPM2AIP1,
RPS6, HNRNPA3, OBSL1, ATP6V0E2, CDK5R1, OSBPL1A, FTO, SV2B, TBCE, SYT12, HNRNPDL, PPM1L, KCNB2, CADPS, SEPTIN9, KIAA1549L, HECW2, CCDC50, MARCKSL1, GVQW3, TUBGCP6, PRAME, SHANK1, CDK5RAP3, PEG10,
ZNF311, HNRNPU, NEUROG2, NPDC1, DCAF16, SYN2, INTS1, LDHB, RPS4X, TLCD4-RWDD3, TIMELESS, SH3BP2, PODXL2, AKT2, PLEKHJ1, GOLIM4, TTC3, RAI14, REPS1, RNF144A, KCNQ5, EIF3L, GLYATL1, MMS19, HSD11B2,
CRTAC1, CGREF1, THSD7A, KCNH4, TNIK, AGPS, AKR7A2, GNL3L, MTHFD1, C9orf43, ACAA2, URM1, ALDH16A1, SINHCAF, AVPR2, CHTF18, UBE4B, NECTIN1, KIF21B, ZNF627, GPC2, PNPLA6, ACAP3, MCM7, BCL2L1,
MVB12B, GNB3, TBX1, DNAJB5, MYO1B, FANCG, ELAVL2, E2F1, RNASEH2A, IQGAP2, SBK1, MAPK6, EIF2B3, DBNL, POLR1E, PDE4B, PRR14L, SUGP2, PYGB, PDZD4, MLST8, TMX4, TP53I11, TRMT9B, PDK2,
MGRN1, GAB2, GLIPR2, KIAA1549, EDF1, RRM1, ARL10, SMARCC1, PABPC4, NCAN, GABRG2, CLSPN, TMCC3, FNBP1L, MCM3, FANCD2, CSRNP3, GAP43, GOLM1, WDR1, CTNNA1, ADGRG1, NUAK1, MDGA1, CHGB,
ZEB2, EFEMP2, MYO9B, NEUROD1, GRIK1, MSI1, BRD3, CDK2, KCNQ2, FANCA, MRAS, CD99L2, CSK, HNRNPA0, MAPT, MDK, LPIN2, DDX54, ACVR2B, MLLT11, CENPF, MUSK, ZMIZ2, MEGF6, NNAT,
EVL, CPSF4, ZNF737, TANC2, GNPDA1, ACY1, LOC107985101, RGS18, NAGA, NFIA, ZDHHC22, FLNB, ARB2A, ATP11C, HGSNAT, MLLT6, GSTA4, NSG2, STMN1, ABCA3, KIF2A, XRCC5, SSRP1, ZNRF4, CRACD,
CCDC136, RHBDL3, CNKSR3, SLC25A23, TTYH2, NRIP1, NTF3, RELN, CROCC, DCTN1, PLCH2, SPOCK2, KCNA1, SFT2D2, NXPH3, TKFC, SMARCC2, TRIM58, MAP4, LHX4, TMEM114, TTF1, MCF2L, SLC4A3, ACAD8,
SHF, RHOT2, ZNF333, VIM, DCX, STRADB, TMEM129, GRAMD4, ARRB1, DBN1, TRO, PTPRN2, NRCAM, SAYSD1, SPAG9, ENC1, ENAH, MTA1, STXBP1, NT5DC2, EPB41, ISLR2, GPRIN1, PLPPR4, DPYSL5,
ACOD1, CIAO3, NELFB, PLXNA1, ZNF480, AMER3, MATR3, NREP, MEIS3, KASH5, ROBO1, PTGFRN, PANX1, PTPRR, VPS9D1, ELAVL4, HTR1A, TPGS2, PITRM1, DCTD, BAHCC1, SPTBN2, ARSD, RGPD1, PRDM8,
APH1A, OCRL, CNN3, HDGFL3, COQ8A, MEX3A, MACF1, NAE1, TECPR1, MATCAP1, WDR6, RRM2, CCND2, LRRN1, PRDX2, CORO2B, NUMA1, GNG4, UGGT1, CILK1, CACNA2D1, INTS11, DIRAS1, TEX261, RPGRIP1,
ZMYND8, CANT1, NEK1, TCF7L1

Study: GSE115542
Link: https://rummageo.com/term-search?q=GSE115542
